Organism: Homo sapiens
Source: Enrichr library LINCS L1000 Chem Pert
Set type: genes differentially expressed after treatment with a drug or compound
Resource: https://clue.io/

Up-regulated or higher (38):
CEP85, HSD17B12, PMP22, CIB2, HESX1, FGFR4, ASS1, NOP14-AS1, ETV5, ELF5, ZNF821, CFAP298, BECN1, RASGRF1, HDAC6, GNL3L, ZNF287, DYRK2, GSDME, PIP4K2B, NT5DC2, ADCK2, BLOC1S1, APOBEC3A, DCHS2,
CCND2, GOLGA1, MAU2, NVL, COL4A3, UTP14A, HERC6, AMDHD2, FAM234B, CEP104, GSTM1, DPF2, NPBWR2

Down-regulated or lower (41):
- ALDH9A1 (aldehyde dehydrogenase 9 family member A1)
- ALDOA (aldolase, fructose-bisphosphate A)
- ALMS1 (ALMS1 centrosome and basal body associated protein)
- APEH (acylaminoacyl-peptide hydrolase)
- ASMT (acetylserotonin O-methyltransferase)
- BAG3 (BAG cochaperone 3)
- BTBD3 (BTB domain containing 3)
- CDC42 (cell division cycle 42)
- CLEC1B (C-type lectin domain family 1 member B)
- CPNE6 (copine 6)
- DDR1 (discoidin domain receptor tyrosine kinase 1)
- DDX31 (DEAD-box helicase 31)
- FAM50A (family with sequence similarity 50 member A)
- FBXO11 (F-box protein 11)
- FZD2 (frizzled class receptor 2)
- GAR1 (GAR1 ribonucleoprotein)
- GJA5 (gap junction protein alpha 5)
- GLRX (glutaredoxin)
- GRIN1 (glutamate ionotropic receptor NMDA type subunit 1)
- H2BC8 (H2B clustered histone 8)
- HAVCR1 (hepatitis A virus cellular receptor 1)
- IL21R (interleukin 21 receptor)
- L1CAM (L1 cell adhesion molecule)
- LHX1 (LIM homeobox 1)
- NRG1 (neuregulin 1)
- PGRMC1 (progesterone receptor membrane component 1)
- PLK1 (polo like kinase 1)
- PODXL (podocalyxin like)
- POLR3F (RNA polymerase III subunit F)
- PPP1R14B (protein phosphatase 1 regulatory inhibitor subunit 14B)
- RAB11FIP2 (RAB11 family interacting protein 2)
- RFPL2 (ret finger protein like 2)
- RPL31 (ribosomal protein L31)
- SEC61A2 (SEC61 translocon subunit alpha 2)
- SLC29A1 (solute carrier family 29 member 1 (Augustine blood group))
- SLC38A7 (solute carrier family 38 member 7)
- SLC3A2 (solute carrier family 3 member 2)
- SNAPC3 (small nuclear RNA activating complex polypeptide 3)
- SNTB2 (syntrophin beta 2)
- USP22 (ubiquitin specific peptidase 22)
- WASHC3 (WASH complex subunit 3)

Gene list: CPC010 HCC515 6H-BRD-K51155404-10.0
